Organism: Homo sapiens
Source: Enrichr library LINCS L1000 Chem Pert
Set type: genes differentially expressed after treatment with a drug or compound
Resource: https://clue.io/

Up-regulated or higher (112):
- ADA (adenosine deaminase)
- ADH5 (alcohol dehydrogenase 5 (class III), chi polypeptide)
- AKR1C2 (aldo-keto reductase family 1 member C2)
- ALAS1 (5'-aminolevulinate synthase 1)
- ALOX5AP (arachidonate 5-lipoxygenase activating protein)
- ANGPTL2 (angiopoietin like 2)
- ANGPTL4 (angiopoietin like 4)
- ANKRA2 (ankyrin repeat family A member 2)
- APBA1 (amyloid beta precursor protein binding family A member 1)
- APOE (apolipoprotein E)
- ARHGAP28 (Rho GTPase activating protein 28)
- ARIH1 (ariadne RBR E3 ubiquitin protein ligase 1)
- ATF5 (activating transcription factor 5)
- ATP6V0A2 (ATPase H+ transporting V0 subunit a2)
- ATP6V0E1 (ATPase H+ transporting V0 subunit e1)
- ATXN2L (ataxin 2 like)
- AVP (arginine vasopressin)
- BAP1 (BRCA1 associated deubiquitinase 1)
- BAX (BCL2 associated X, apoptosis regulator)
- BFSP2 (beaded filament structural protein 2)
- BIRC2 (baculoviral IAP repeat containing 2)
- BMP10 (bone morphogenetic protein 10)
- C10orf95 (chromosome 10 open reading frame 95)
- C11orf71 (chromosome 11 open reading frame 71)
- C1orf35 (chromosome 1 open reading frame 35)
- CA12 (carbonic anhydrase 12)
- CAPN9 (calpain 9)
- CASQ2 (calsequestrin 2)
- CAT (catalase)
- CCDC144A (coiled-coil domain containing 144A)
- CCDC59 (coiled-coil domain containing 59)
- CCKBR (cholecystokinin B receptor)
- CCNA1 (cyclin A1)
- CCNA2 (cyclin A2)
- CCND2 (cyclin D2)
- CCT8 (chaperonin containing TCP1 subunit 8)
- CD1B (CD1b molecule)
- CD3E (CD3 epsilon subunit of T-cell receptor complex)
- CEP68 (centrosomal protein 68)
- CGREF1 (cell growth regulator with EF-hand domain 1)
- CLDN15 (claudin 15)
- CLEC16A (C-type lectin domain containing 16A)
- CLU (clusterin)
- COL18A1 (collagen type XVIII alpha 1 chain)
- CPN2 (carboxypeptidase N subunit 2)
- CRISP1 (cysteine rich secretory protein 1)
- CTSZ (cathepsin Z)
- CYP51A1 (cytochrome P450 family 51 subfamily A member 1)
- DCLK1 (doublecortin like kinase 1)
- DENR (density regulated re-initiation and release factor)
- DGCR8 (DGCR8 microprocessor complex subunit)
- DHRS12 (dehydrogenase/reductase 12)
- DICER1 (dicer 1, ribonuclease III)
- DMAC2 (distal membrane arm assembly component 2)
- DMWD (DM1 locus, WD repeat containing)
- DNAH3 (dynein axonemal heavy chain 3)
- DNASE1L3 (deoxyribonuclease 1L3)
- DNMT3L (DNA methyltransferase 3 like)
- DRD1 (dopamine receptor D1)
- EDEM3 (ER degradation enhancing alpha-mannosidase like protein 3)
- ELK1 (ETS transcription factor ELK1)
- ENSA (endosulfine alpha)
- EPHA3 (EPH receptor A3)
- EPOR (erythropoietin receptor)
- ETV2 (ETS variant transcription factor 2)
- FAM182B (family with sequence similarity 182 member B)
- FBXL14 (F-box and leucine rich repeat protein 14)
- FBXO24 (F-box protein 24)
- FERMT2 (FERM domain containing kindlin 2)
- GADD45A (growth arrest and DNA damage inducible alpha)
- GALR2 (galanin receptor 2)
- GHR (growth hormone receptor)
- GINS3 (GINS complex subunit 3)
- GJB5 (gap junction protein beta 5)
- GNAQ (G protein subunit alpha q)
- GTF2H3 (general transcription factor IIH subunit 3)
- HNRNPH2 (heterogeneous nuclear ribonucleoprotein H2)
- ITGB3 (integrin subunit beta 3)
- ITGB3BP (integrin subunit beta 3 binding protein)
- KBTBD11 (kelch repeat and BTB domain containing 11)
- MAP2K2 (mitogen-activated protein kinase kinase 2)
- MAP3K4 (mitogen-activated protein kinase kinase kinase 4)
- MCOLN1 (mucolipin TRP cation channel 1)
- MEIS3P1 (Meis homeobox 3 pseudogene 1)
- MIA2 (MIA SH3 domain ER export factor 2)
- MPIG6B (megakaryocyte and platelet inhibitory receptor G6b)
- MTMR7 (myotubularin related protein 7)
- NBR1 (NBR1 autophagy cargo receptor)
- NCR3 (natural cytotoxicity triggering receptor 3)
- NEU2 (neuraminidase 2)
- NOTCH1 (notch receptor 1)
- NR2F6 (nuclear receptor subfamily 2 group F member 6)
- P2RY2 (purinergic receptor P2Y2)
- PAGR1 (PAXIP1 associated glutamate rich protein 1)
- PHGDH (phosphoglycerate dehydrogenase)
- PLS1 (plastin 1)
- PMPCA (peptidase, mitochondrial processing subunit alpha)
- PNLIPRP2 (pancreatic lipase related protein 2 (gene/pseudogene))
- POGLUT2 (protein O-glucosyltransferase 2)
- PRCP (prolylcarboxypeptidase)
- PROS1 (protein S)
- PTBP2 (polypyrimidine tract binding protein 2)
- RETREG2 (reticulophagy regulator family member 2)
- SDHAF3 (succinate dehydrogenase complex assembly factor 3)
- ST3GAL6 (ST3 beta-galactoside alpha-2,3-sialyltransferase 6)
- TEDC2 (tubulin epsilon and delta complex 2)
- TJP1 (tight junction protein 1)
- TRIM2 (tripartite motif containing 2)
- VCAM1 (vascular cell adhesion molecule 1)
- ZNF451 (zinc finger protein 451)
- ZNF586 (zinc finger protein 586)
- ZNF821 (zinc finger protein 821)

Down-regulated or lower (69):
DOCK9, ARID4B, CADM4, HLA-DRA, FAM120C, CMKLR1, CHL1, ACTR5, KCNJ12, KHDC4, UBE2L6, FERMT2, CDV3, LPGAT1, FBXO28, ARHGAP25, STAT5B, CYFIP2, ZNF79, TSPAN3, ATP6V0C, TMCO1, EPO, AURKA, CDH4,
VPS72, TUBB6, ASGR1, SMNDC1, GBX1, CRYZ, LILRB3, GNPDA1, MTCL1, IFNA2, RFX5, OR7C1, NIPSNAP1, PSMD10, ZNF783, CEP57, DPP6, AASDHPPT, SH3BP5, JMJD6, FHL1, DDX3X, CD6, ALX3, GPR137,
ZNHIT6, FGFR2, DICER1, CBLB, ZNHIT2, CDC42EP2, ZNF787, METRN, ADCY1, CISD1, ZNHIT3, AKR1C1, GATA3, DMAC2L, PRR15L, ELAVL1, COA1, LIPA, DBP

Gene list: CPC020 HT29 6H-vorinostat-10.0
